Gene set: Down syndrome DOID-14250 human GSE42956 sample 1060
Species: Homo sapiens
Database: Enrichr library Disease Perturbations from GEO
Study: GSE42956
Set type: genes differentially expressed in disease samples or models against controls
Resource: http://www.ncbi.nlm.nih.gov/geo/

Up-regulated or higher (353):
A2M, ACKR4, ADAMTS1, ADAMTS5, ADCY4, ADIRF, AFAP1L2, AKAP6, ALDH1A1, ALDH5A1, ANGPT1, ANK1, ANKRD34A, ANO3, ANPEP, AOPEP, APBB1IP, APOD, ARHGAP28, ARHGDIB, ARHGEF35, ARRDC4, ASB5, ASTN2, ATP2B1,
ATP8B1, ATXN7L2, BACE2, BFSP1, BHLHE22, BMP2, BST2, C1orf162, C8orf34, CARD9, CAV2, CCDC24, CCL8, CD24, CD36, CDA, CDC45, CDH13, CDH15, CDH2, CELSR3, CHST15, CKB, CLDN1, CLEC14A,
CLUL1, COBLL1, COL13A1, COL27A1, COL8A1, COL8A2, COLEC12, COMP, CORIN, COX7A1, CPED1, CPNE8, CPXM2, CRIP1, CRYAB, CSDC2, CSPG4, CSRNP3, CST6, CXCL14, CYGB, CYP26B1, DAAM2, DCLK2, DDX3Y,
DENND3, DHX58, DIO2, DISP2, DKK1, DNAI3, DOCK8, DUSP5, DUSP6, DUSP8, EBI3, ECHDC3, ECRG4, EDNRA, EFHD1, EFNB1, EML2, EPDR1, EPHX2, EPHX4, EREG, ERP27, ETS2, EXTL1, F10,
F2RL2, FAM162B, FAM174B, FAM43B, FBLN1, FHL1, FLVCR1-DT, FMO1, FMO4, FOXO1, FRY, FUCA1, FZD4, GAL, GHDC, GJA1, GMPR, GPRC5A, GRAMD2B, GSTM1, GSTT1, GULP1, H19, H2BC4, H2BC6,
HCLS1, HEMK2, HERC5, HERC6, HES4, HHAT, HLA-A, HLCS, HOXA11, HOXA11-AS, HOXA13, HOXC13, HSD17B2, HSD17B6, HSPA2, HSPB3, ICAM1, ICAM5, ID1, IFI27, IFI44L, IFI6, IFITM1, IGFBP7, IL1A,
IL1B, IL32, IL7R, INA, INPP4B, IRAK3, ISG15, ISL1, ISL2, ISLR, ISM1, ISYNA1, ITGA11, ITGA6, ITGA8, ITPR2, JAG1, JCHAIN, JUP, KCNJ2, KCNK1, KCNN2, KCTD14, KDM5D, KISS1,
KLF5, KLHL29, KLHL3, KLHL30, KRT16, KRT17, KRT19, KRT33B, KRT34, KRT81, KRTAP1-3, KRTAP1-5, L1CAM, LAMA2, LIMCH1, LINC00839, LMO7, LOC284023, LOC286254, LPAR6, LPXN, LRRN3, MAB21L1, MAMDC2, MANSC1,
MARK1, MEGF6, MFAP5, MFSD6, MGP, MKX, MMP3, MSX1, MSX2, MTARC2, MX1, MX2, MYBL1, MYO1D, MYPN, NAP1L3, NEDD4L, NES, NHERF2, NIPA1, NLGN1, NR2F1, NTN4, NTRK2, OAS2,
ODAD2, OGFRL1, OLFM1, OPN3, OXCT2, OXTR, P3H2, PAX8-AS1, PBK, PCSK5, PDE8B, PEAR1, PGM5, PHLDA2, PKD1L1-AS1, PLAC8, PLCD3, PLCE1, PLCG2, PLEKHH2, PLPPR4, PPFIBP2, PPM1H, PRAG1, PRELP,
PROSER2, PRR5L, PSG5, PTGIR, PTGS1, PTGS2, PTH1R, RAMP1, RARB, RARRES2, RASL11A, RASSF7, RBM24, RHOB, RIPOR2, RNF150, ROBO2, RPS23, RPS4Y1, RPS4Y2, RUNDC3B, RUNX3, S100A4, S100A9, S1PR4,
SAA1, SAMD5, SAMD9L, SBSPON, SCUBE3, SDSL, SEMA3B, SEMA3C, SEMA6A, SERPINB2, SERPINB7, SERTAD4, SERTAD4-AS1, SETD4, SFTPD, SH3BGRL2, SH3GL2, SHOX, SLC17A9, SLC24A3, SLC38A11, SLC43A2, SLC71A1, SLCO2A1, SNCAIP,
SOCS2, SOD3, SOX15, SPINT2, SRD5A3, SRGN, ST7L, STAC, STARD8, STING1, STK32B, STMN2, STRA6, STXBP2, SUSD2, SYNDIG1, SYPL2, SYT1, TACSTD2, TAS2R41, TBC1D19, TCF7L1, TCIM, TEK, TGFB2,
TIMP3, TINAGL1, TLR4, TM4SF1, TM6SF1, TMEM130, TMEM204, TMEM25, TMEM63A, TMTC1, TNFAIP2, TNFRSF11B, TNFSF18, TNNC1, TOX, TP53I11, TRIML2, TRPV2, TSPAN1, UBQLN3, UCP2, USP18, USP9Y, WFDC1, ZBTB20,
ZBTB46, ZC3H12A, ZDHHC2

Down-regulated or lower (247):
ZFHX4, SYBU, STAT4, IL1R1, CLDN11, PTGER1, ZNF536, ULBP1, SFRP1, VSNL1, SCRG1, SRPX, ST6GALNAC5, CLEC2B, NLGN4X, MBP, CCDC152, SH3RF2, HAPLN1, EDIL3, EGFL6, GBP2, CH25H, PELI2, LIN7A,
EPHB6, SBSN, ADAM23, TEX29, VAT1L, EMX2, PLEKHF1, CCDC80, PAPPA, GFPT2, RARRES1, CACNA1H, C1orf54, TRIL, CDH6, LAMA4, NKX3-1, CMTM8, AKR1C3, RBP1, DEPP1, ADH1B, RASL12, ALG1L1P, CELA1,
ECM2, PALM, NTNG1, STEAP3, RTP4, VANGL2, GSTT2, ARHGEF3, MNS1, VCAN, PENK, LURAP1L, LCE2A, CHDH, TFPI2, IGSF10, ADAMTSL1, SMPDL3A, CXCL12, ROR2, PDE7B, CLEC3B, FST, ABI3BP, BDKRB1,
TMEM145, EBF3, GALNT15, NRN1, TMEM26, STON1, APOE, ST3GAL6, MEX3B, SCIN, FGF7, STEAP1, MAN1C1, MRTFB, PIEZO2, TIMM10, CYP1B1, ANGPTL2, TMEM171, FBN2, MCOLN2, PECR, OLFML2B, GDF5, SNHG5,
MBOAT2, TSSC2, RASL11B, HOXD8, ARL4C, EGF, SLC12A8, SLC7A14, PTGDS, ELANE, C1orf115, SOS1, IL17RB, GJD3, ANXA2R, HOXB7, TMEM91, ZNF608, PCOLCE2, CCDC8, TENM4, SNAR-A1, SLC22A23, HMOX1, NFIB,
CPA3, TCF21, CUTALP, LYPD1, CDH18, SLF1, PIM1, PGF, GFRA1, HMCN1, MN1, CARD10, RSPO3, CACNA2D3, BEX1, ADGRL4, LRRC32, IRX2, GALNT12, PXYLP1, STEAP2, ZFPM2, SKIDA1, CA12, TAF5,
KBTBD11, FOLR3, FOXL2NB, STK26, RHOU, SORCS2, MMP1, PKDCC, EFEMP1, WLS, PRSS3, HEPH, CNTN3, ITGBL1, KCNS3, SYTL4, GLDN, WNT2, SNCA, UBL4B, ESPNL, EEPD1, PNMA8A, TNC, EBF1,
GREM2, OLFM2, SLC9A9, BAALC, CCND2, FOXL2, AOX1, HOXA5, AKR1C4, POSTN, PRUNE2, SLC1A3, MSC, HOXB5, ACKR3, HOXC9, HOXB8, C11orf87, TRPC6, DPT, NDNF, AMOT, ATP8B4, ECSIT, MAP3K5,
TMEM158, AUTS2, RASGRP1, DEPTOR, GPC4, MIX23, RASIP1, ADH1A, MAP7, SCG2, GPR37, WWC1, COL4A5, GSTT2B, SOX9, ANKRD29, OSR2, LRRC15, GABBR2, HTR2B, IL12A, FNDC1, EDN1, PPARG, APCDD1L,
HOXC8, DMKN, DSG2, MAN1A1, CDH10, CFD, ARHGAP44, NCAM2, LRIG1, ENPP2, PPL, SLC40A1, SCARA3, TSHZ2, AGTR1, MEDAG, CRYBG1, STXBP6, CCN5, BRINP1, PTGER2, DOK5
